Experiment: POU1F1 MUT MOUSE GSE3129 CREEDSID GENE 1729 DOWN
Species: Mus musculus (genes given as human orthologs)
Database: ChEA3 benchmark signatures
Content: genes that go down after a single transcription factor is knocked out, knocked down or overexpressed (GEO study)

Genes (209):
CPT1A GJB1 P2RX4 FASN AADAC PSMB9 COG6 ANG RPLP0 IGFBP2 C1QA RELA FOXQ1 ATF5 VTN RPS27A EGFR COMT GAS6 HSPA8 MSRB1 SREBF1 TMEM176A SERPINA12 PROC
H6PD SLC39A7 IFI27 ABCD3 MPEG1 CD74 HSP90B1 CLEC4F ITIH2 SQLE ELOVL2 RPS24 PRDX4 RPL7 ADIPOR2 CELA1 LSS SERPING1 LRP1 ORM2 SOCS2 PSD RPL34 TSPAN4 GSTZ1
NRP1 ENG IGKJ1 CD5L DNAJA1 KRT18 HAMP RPL3 TRAM1 APOB MANF GJB2 TFR2 HIF1A CSAD MYH9 APOA5 SH3BGRL TSPO C3 RRBP1 TUBA1C FGG PHLDA1 SPP1
C4BPA SELENOF HMGCS1 PSMB8 ORM1 SERP1 CP SC5D IGFALS NDRG2 ITIH4 CALM1 LY6E RPS15A IFITM3 RPL41 GORASP2 HSD17B2 IGKC ARPC2 APCS MORF4L2 SRPRA EEF2 SERPINF2
NDFIP1 ITIH3 PPIB AMBP AHSG FABP1 FGB IDI1 CEBPA SIGMAR1 C4A PSMB10 DBI DPP7 APOA1 GLMP APOM TUBA1B HK1 PZP XBP1 ARL5A GSTP1 F12 LDHA
HSPA5 LCN2 RPL37A TFF3 SLC22A1 RGN MBL2 TAT SLPI C8G GNG5 SCARB1 TPT1 ATP6V1G1 FABP2 PLG LSR F9 PDIA3 DAP SAA2 CTSD ADH1A TMSB4X KYAT3
ME1 PCYT2 LRG1 PTMA HPX SERPINC1 ALAS2 CTNNB1 SERPINA10 ID2 RDH11 CFI PLTP APOF RNASE4 FDX1 TMED7 LIPC FDPS CFH RPL8 PLIN2 PRTN3 KNG1 SLC10A1
ACLY HES6 CLU DCT IGF1 DSTN PIGR H1-0 RPS6 HGS LIFR SLC25A19 C1QC NHERF1 CTSS ITIH1 LTBR RAB5C APOA4 PLBD1 FADS1 FABP5 ARF1 RPL37 ELOVL5
UBB RPL22L1 HSD17B12 PTER CYP7B1 NPC2 C9 KRT8 F10
